# LJP006 MCF10A 3H-XMD-1150-10

Organism: Homo sapiens
Source: Enrichr library LINCS L1000 Chem Pert
Set type: genes differentially expressed after treatment with a drug or compound
Resource: https://clue.io/

Up-regulated or higher (86):
- CES1 (carboxylesterase 1)
- RHOB (ras homolog family member B)
- HSPA1A (heat shock protein family A (Hsp70) member 1A)
- NNMT (nicotinamide N-methyltransferase)
- CFB (complement factor B)
- SCD (stearoyl-CoA desaturase)
- GSN (gelsolin)
- ATP1B1 (ATPase Na+/K+ transporting subunit beta 1)
- IFI6 (interferon alpha inducible protein 6)
- EGR1 (early growth response 1)
- DSTN (destrin, actin depolymerizing factor)
- KCNMA1 (potassium calcium-activated channel subfamily M alpha 1)
- SQLE (squalene epoxidase)
- HERPUD1 (homocysteine inducible ER protein with ubiquitin like domain 1)
- SOX9 (SRY-box transcription factor 9)
- DHCR7 (7-dehydrocholesterol reductase)
- ATP2A3 (ATPase sarcoplasmic/endoplasmic reticulum Ca2+ transporting 3)
- ITM2A (integral membrane protein 2A)
- POLD4 (DNA polymerase delta 4, accessory subunit)
- FZD7 (frizzled class receptor 7)
- HSPA2 (heat shock protein family A (Hsp70) member 2)
- FOSB (FosB proto-oncogene, AP-1 transcription factor subunit)
- H2BC12 (H2B clustered histone 12)
- VNN1 (vanin 1)
- CHI3L1 (chitinase 3 like 1)
- DCN (decorin)
- LDLR (low density lipoprotein receptor)
- H2BC5 (H2B clustered histone 5)
- IDI1 (isopentenyl-diphosphate delta isomerase 1)
- SULF1 (sulfatase 1)
- TPST2 (tyrosylprotein sulfotransferase 2)
- TSC22D3 (TSC22 domain family member 3)
- ADAMTS1 (ADAM metallopeptidase with thrombospondin type 1 motif 1)
- H2AC6 (H2A clustered histone 6)
- NR4A2 (nuclear receptor subfamily 4 group A member 2)
- PAPSS2 (3'-phosphoadenosine 5'-phosphosulfate synthase 2)
- SERPINA3 (serpin family A member 3)
- ATF3 (activating transcription factor 3)
- H2BC12L (H2B clustered histone 12 like)
- TMEM45A (transmembrane protein 45A)
- DNAJB1 (DnaJ heat shock protein family (Hsp40) member B1)
- PER3 (period circadian regulator 3)
- GPX3 (glutathione peroxidase 3)
- MAP7 (microtubule associated protein 7)
- PMAIP1 (phorbol-12-myristate-13-acetate-induced protein 1)
- JUNB (JunB proto-oncogene, AP-1 transcription factor subunit)
- CRISPLD2 (cysteine rich secretory protein LCCL domain containing 2)
- SERPINE1 (serpin family E member 1)
- YWHAB (tyrosine 3-monooxygenase/tryptophan 5-monooxygenase activation protein beta)
- INSR (insulin receptor)
- KLF2 (KLF transcription factor 2)
- BAMBI (BMP and activin membrane bound inhibitor)
- CEMIP (cell migration inducing hyaluronidase 1)
- TNS1 (tensin 1)
- H1-2 (H1.2 linker histone, cluster member)
- ENPP1 (ectonucleotide pyrophosphatase/phosphodiesterase 1)
- INSIG1 (insulin induced gene 1)
- ID2 (inhibitor of DNA binding 2)
- EGR3 (early growth response 3)
- GADD45B (growth arrest and DNA damage inducible beta)
- CTSZ (cathepsin Z)
- IL6ST (interleukin 6 cytokine family signal transducer)
- CPE (carboxypeptidase E)
- HSPA6 (heat shock protein family A (Hsp70) member 6)
- KLHL21 (kelch like family member 21)
- ALDOC (aldolase, fructose-bisphosphate C)
- COL3A1 (collagen type III alpha 1 chain)
- KIF2C (kinesin family member 2C)
- FOS (Fos proto-oncogene, AP-1 transcription factor subunit)
- WIPI1 (WD repeat domain, phosphoinositide interacting 1)
- CIRBP (cold inducible RNA binding protein)
- RPS6KA2 (ribosomal protein S6 kinase A2)
- SLC19A2 (solute carrier family 19 member 2)
- SRPX (sushi repeat containing protein X-linked)
- TM4SF1 (transmembrane 4 L six family member 1)
- ME1 (malic enzyme 1)
- DHCR24 (24-dehydrocholesterol reductase)
- ZFP36 (ZFP36 zinc finger CCCH-type)
- AZGP1 (alpha-2-glycoprotein 1, zinc-binding)
- SIK1 (salt inducible kinase 1)
- NR4A1 (nuclear receptor subfamily 4 group A member 1)
- PBX1 (PBX homeobox 1)
- CDKN1A (cyclin dependent kinase inhibitor 1A)
- BNIP3L (BCL2 interacting protein 3 like)
- DYRK3 (dual specificity tyrosine phosphorylation regulated kinase 3)
- PDLIM3 (PDZ and LIM domain 3)

Down-regulated or lower (67):
- SMAGP (small cell adhesion glycoprotein)
- SERPINB2 (serpin family B member 2)
- SCGB2A1 (secretoglobin family 2A member 1)
- FEZ1 (fasciculation and elongation protein zeta 1)
- RRS1 (regulator of ribosome synthesis 1)
- IL1A (interleukin 1 alpha)
- ADRB2 (adrenoceptor beta 2)
- HILPDA (hypoxia inducible lipid droplet associated)
- OPN3 (opsin 3)
- IL1B (interleukin 1 beta)
- HEY1 (hes related family bHLH transcription factor with YRPW motif 1)
- CCND2 (cyclin D2)
- PLAC8 (placenta associated 8)
- OSR2 (odd-skipped related transciption factor 2)
- SUV39H1 (SUV39H1 histone lysine methyltransferase)
- HOPX (HOP homeobox)
- GLIPR1 (GLI pathogenesis related 1)
- LPCAT1 (lysophosphatidylcholine acyltransferase 1)
- TFAP2A (transcription factor AP-2 alpha)
- MME (membrane metalloendopeptidase)
- S100A8 (S100 calcium binding protein A8)
- EFEMP1 (EGF-like fibulin extracellular matrix protein 1)
- COL4A5 (collagen type IV alpha 5 chain)
- INAVA (innate immunity activator)
- SINHCAF (SIN3-HDAC complex associated factor)
- KRT6A (keratin 6A)
- KRT13 (keratin 13)
- PRPF4 (pre-mRNA splicing tri-snRNP complex factor PRPF4)
- PHLDA1 (pleckstrin homology like domain family A member 1)
- FAM13A (family with sequence similarity 13 member A)
- EREG (epiregulin)
- ZFP36L2 (ZFP36 like 2 zinc finger CCCH-type)
- LRRC17 (leucine rich repeat containing 17)
- PLEKHA5 (pleckstrin homology domain containing A5)
- DKK1 (dickkopf Wnt signaling pathway inhibitor 1)
- MET (MET proto-oncogene, receptor tyrosine kinase)
- HCAR3 (hydroxycarboxylic acid receptor 3)
- SLC5A3 (solute carrier family 5 member 3)
- CFD (complement factor D)
- IGF2BP3 (insulin like growth factor 2 mRNA binding protein 3)
- ADORA2B (adenosine A2b receptor)
- TSKU (tsukushi, small leucine rich proteoglycan)
- LPAR1 (lysophosphatidic acid receptor 1)
- NETO2 (neuropilin and tolloid like 2)
- JADE2 (jade family PHD finger 2)
- CXCL14 (C-X-C motif chemokine ligand 14)
- ALDH1A1 (aldehyde dehydrogenase 1 family member A1)
- FAS (Fas cell surface death receptor)
- CHST2 (carbohydrate sulfotransferase 2)
- SMAD3 (SMAD family member 3)
- KLHL9 (kelch like family member 9)
- CYP4B1 (cytochrome P450 family 4 subfamily B member 1)
- ATF1 (activating transcription factor 1)
- SALL1 (spalt like transcription factor 1)
- SLC16A3 (solute carrier family 16 member 3)
- AOC1 (amine oxidase copper containing 1)
- CA12 (carbonic anhydrase 12)
- HMGA2 (high mobility group AT-hook 2)
- HOXA10 (homeobox A10)
- KCNJ2 (potassium inwardly rectifying channel subfamily J member 2)
- RREB1 (ras responsive element binding protein 1)
- CXCL8 (C-X-C motif chemokine ligand 8)
- CRYBG1 (crystallin beta-gamma domain containing 1)
- EGFR (epidermal growth factor receptor)
- KCNJ15 (potassium inwardly rectifying channel subfamily J member 15)
- CSTA (cystatin A)
- MYC (MYC proto-oncogene, bHLH transcription factor)
